Organism: Homo sapiens
Source: Harmonizome dataset Tahoe Therapeutics Tahoe 100M Perturbation Atlas
Set type: drug perturbation
Association: gene-drug perturbation associations by differential expression of gene following drug perturbation
Measurement: gene expression by RNA-seq

Increased expression (100):
KCNMA1 HMGA2 TRIO CDH13 AKAP12 HDAC9 NDRG1 EEF1A1 DST SPARC HSP90B1 TUBB BNIP3 IGFN1 ITGA2 EEF2 IMMP2L MACF1 CALR IL1RAPL1 SPTBN1 FRMPD4 NEDD4L NAV2 HSPA5
MAGI2 HSP90AB1 FNIP1 ASPH MYH9 BRD2 AGAP1 IQCJ-SCHIP1 CANX FBXL7 RBMS3 AFF3 STC1 ABL2 APLP2 SMG1 GRIN2A HUWE1 INTS6 TMEM132D HSPA9 SIPA1L1 RND3 IARS1 HLA-A
HLA-E DUSP10 FMNL2 SP100 HIVEP2 BTBD9 ABTB2 PGM3 P4HB SDK1 ADM EIF3A CTNNA1 TRIP12 ATXN1 C6orf62 EXOC4 RPS12 PRELID2 SAMD9 TIMP2 SQSTM1 SFTPA2 HSPA8 OSBPL8
PHF3 EPB41L2 GPR39 OPTN PCLO MSN HSP90AA1 IFIT2 EXOC6B GOLGB1 ANKRD11 DYNC1H1 PPFIBP1 HNRNPA2B1 SND1 TBC1D19 PRKCE MMP12 ZCCHC7 MARCHF1 LAMC1 SMYD3 CPEB4 GBE1 HLA-B

Decreased expression (100):
FRMD4A, GAPDH, MARCKS, VIM, BICC1, NAMPT, VCL, PHLDB2, TMSB10, HIF1A, THBS1, EGR1, UGCG, MYOF, COL6A3, PNRC1, ELL2, ANXA2, SBF2, PLOD2, SMAD3, VCAN, OSMR, FN1, DLG1,
KLF6, RPL23, SERPINE1, RTN4, IGFBP3, GNAS, RPL32, EXT1, ITGB1, LOC112694756, IL1RAP, ANKRD28, BASP1, SCD, TNS3, PALLD, ETS1, TOP2A, FTL, EDIL3, P4HA2, TENT5A, UBC, NFATC2, RPLP0,
RPS24, RUNX2, NFE2L2, PRKCSH, RPLP1, YBX3, PTBP3, ASTN2, TENM2, IER3, IGFBP7, TMSB4X, KRT19, CRY1, EIF1, NFKBIZ, TIPARP, CENPF, LRRC7, ZNF292, ARPC2, MICAL2, ANLN, RPL19, IL6,
KLF7, S100A9, TNNC1, TMEM123, RNF24, NUCKS1, AFDN, PTPN1, QKI, SLC38A2, RPS4X, CYP1B1, LMNA, NCOA7, RPS19, ARL6IP1, RPS21, EZR, CTSD, RASAL2, NAV1, MBNL1, CADM1, RPL35, RPL12

Gene set: Paclitaxel_SNU-423
Paclitaxel perturbation in SNU-423 cell line (Tahoe Therapeutics)
